Set: Mcasz1 Conditional Knockout GSE55394 1
Species: Mus musculus
Database: Enrichr library RNAseq Automatic GEO Signatures Mouse
Study: GSE55394
Set type: genes differentially expressed between conditions of a GEO RNA-seq study

Up-regulated or higher (250):
Mid1, Lims2, Sbspon, Ptges, D630036H23Rik, Foxp2, Sncb, Lrrc2, Lnx1, Dnajc6, Rxfp1, Vsnl1, Gm10036, Nr2f1, Lpar1, Thbd, Tspan12, Pde1b, Etfbkmt, P3h2, Gm10600, Mreg, Igsf21, Gm16510, Tex26,
Elavl4, Dcaf12l1, Pax6, Grin3a, Irak2, Dcx, Jag1, BC030500, Ascl4, Gm8022, Flywch2, Adm, Hcrtr1, Gsg1, Il17b, Hmgb1-ps5, Angpt2, Myh3, Lmod1, Ttll2, Slc24a3, Tdgf1-ps1, Phactr3, Gng2, Pnma8c,
Chl1, Camk1d, Myo1h, Ush2a, Spef1l, Fhl3, Arg2, Nptx2, Ly6h, Angptl1, 9130008F23Rik, C130032M10Rik, Nefl, Oprl1, Col22a1, Slc10a4-ps, Masp2, Itga10, Fzd7, Sytl2, Gm15195, Serpina3b, Aldh1l2, Susd5, Gm6594,
Glipr1, Nr2f2, Kcna5, Rnf112, Pwwp4b, L3mbtl1, Hcn1, Stx3, Fgf10, Akain1, Lrrc7, Fam81a, Fst, Cobl, Tcim, Itga6, Cldn5, Fam209, Myot, Nefm, Or4k42, Tagln, Col2a1, Il13ra1, Slc46a3,
Arhgef18, Pitx1, Maneal, Aif1l, Elavl2, Smoc2, Tsku, Tril, Krt14, Tmem125, Nup62cl, Gm42957, RP23-145I16.3, Kcnc4, Pawr, Hoxa9, Gm3148, Slc6a7, Chsy1, Myh11, RP23-457I3.2, Scn11a, Lrrc4c, Ntsr1, Sh2d2a,
Gabrb1, Trim72, Pknox2, BC048679, Nabp1, Misp3, Stard10, Drd4, Actg2, Rgs4, Rab3c, Hdac1-ps, Cracdl, Gk, Mtmr7, Rnf149, Tgfb3, Ifi213, Rtl3, Fer1l6, Fibin, Rad51ap2, Drc2, Otx2, Ifitm10,
Csrnp3, Nnat, Sp8, Lrrc38, Abca6, Sox17, Sik1, Camkv, Bhlha15, Hoxa5, Enpp1, Unc5d, Rflnb, Calca, Dse, Corin, H2bc24, Sh3gl3, Fgf8, Cripto, Prom1, Kcns3, Clec2l, Kndc1, Gm10109,
Itgb8, Bex4, Myom3, Sparcl1, Gna14, Gfra2, Tmem65, Abcd2, Asb4, Gm10182, Klhdc9, Grik4, Tmem47, Mlph, Fam181b, Pwwp4c, Rerg, Krt8, Bmp4, Cds1, Klk1, Gabrg3, Tafa1, Epcip, Trabd2b,
Gm5855, F11r, Cck, Myl6b, Rtl4, Gm43302, Kif6, Trpc4, Gabra4, D430019H16Rik, Dipk1c, Slco1c1, Diaph3, Ube2ql1, Ptx4, Prdm6, Ncald, Gm12901, Ramp1, Palm3, Rgs6, Ccl17, Hoxa4, Ccnjl, Peli3,
Rassf3, Traf5, Acta2, Cited2, Zic3, Trac, Nrp2, Ntn4, Irag1, Dipk2a, Nudt11, Gm5313, Gm7125, Syt5, Abcg5, Rprm, Doc2b, Itga7, Ap3b2, Shox2, Eno1b, Trpc7, Vil1, Hs6st1, Pcp4l1

Down-regulated or lower (250):
Ak7, Eva1c, Abcc9, Hap1, Slfnl1, Lyz2, Adprhl1, Tmem278, Ifi47, Kcna4, Mug1, Hapstr2, Pirt, Lacc1, Cited1, Kcnip2, Tubb1, Ano5, Alcam, Muc13, Aunip, Kcnd2, Sirpa, Mif-ps3, Elf4,
Plcg2, Mamdc2, Flvcr2, Prkab2, Dnajc5b, Ddc, Tlr12, Emp2, Ltb4r2, Dgkk, Fermt3, Gpr22, Mcc, Tnni2, AI182371, Ppbp, Scube2, Muc3a, Lrrc9, Tnfrsf1b, Phka2, Pla1a, Acta1, Lmod2, Gm6136,
Mmp15, Rassf2, Vash2, Ppp1r1b, Slc30a3, Dcdc2b, Plbd1, Negr1, Gca, Myoz2, Il17ra, Alox12, Adamts15, Angptl7, Entpd5, Ky, Col4a4, Bcl2l15, Rpl7a-ps11, Slc16a14, Sema3b, Msln, Homer2, Tmem232, Pld2,
Klhl21, Art1, Gm12966, Kcng1, G6B, Rgs18, Perp, Acvr1c, Alox8, Ryr3, Luzp2, Svip, Tdrd7, Gm10443, Cenpv, Lyz1, Crb1, Rims3, Mmrn2, Ckm, Gm4735, Kcnj12, Fgf9, Muc4, Tmem182,
Man2b2, Sema6d, Plek, Hey2, Dthd1, Mypn, Pcsk6, Hdac1, Jak3, Bin2, Pter, Dcc, Casp8, Slc22a13, Mylk3, 1110002E22Rik, Sftpa1, Gm8935, Tagln3, Gp1ba, Slamf1, Trib2, Gm7809, Ntn1, GM11518,
Gm37317, Spink2, Ankrd63, Prkag3, Prima1, Tg, Sox3, Fbxo44, Cd200r4, Slc47a1, Wfs1, Capn6, Efnb3, Prmt8, Sh3bgrl2, Casq2, P2ry4, Cpa4, Cdh16, Chrng, Scn10a, Gm13283, Clu, Grhl1, Gm5616,
Pf4, Slc25a34, Lrrn3, Atp2a3, Adh6b, Spata31g1, Cfap299, Pafah2, Il15, Zbtb8b, Rnf207, Slitrk3, Nfam1, Cd300lb, Inhbb, Gsg1l, Ucp3, Ppargc1b, Gm11346, Eno1, Gatm, S1pr1, Samd9l, Cxcl10, Mpl,
Pln, Cbln4, Kcnv2, Cidea, Dnaja4, Gp5, Hdc, Nat8f3, Gramd4, Sla, Nkx2-5, Rab27b, Radil, Hmcn2, Agtrap, Vldlr, Lpar3, Lcp2, Rgl1, Ugt1a7c, Cnr2, AI661453, Lrrc10, Mab21l3, Ackr5,
Slc25a13, Tmtc1, Gal, RP23-6C3.5, Atp2b3, F2rl2, Pdk3, Slitrk5, Entrep1, Dffa, Scmh1, Nckap1l, Ppp1r2-ps4, Ifih1, Gm8226, Kcne1, Mat1a, Gm7324, Xirp2, Ceacam1, Cngb1, 3425401B19Rik, Togaram2, Gm11627, Nrn1,
Man2b1, Abca4, Igfbpl1, Plcb2, Gm11992, Irf5, RP23-277H6.2, Irx4, Srgn, Kbtbd13, Slc17a6, Cd101, Rtn4rl1, Emilin2, Bsn, P2rx5, Casq1, Cst7, Tecrl, Tgm2, Myo16, Gpr157, Rims4, Dpysl3, 4930550C14Rik
